Organism: Homo sapiens
Source: Harmonizome dataset Tahoe Therapeutics Tahoe 100M Perturbation Atlas
Set type: drug perturbation
Association: gene-drug perturbation associations by differential expression of gene following drug perturbation
Measurement: gene expression by RNA-seq

Increased expression (100):
GBE1, FAM13A, SEC31A, PRKCA, NFAT5, MMAB, PLOD2, ARIH1, SMAD3, PDE4D, GFPT1, ANKRD11, JMJD1C, SERPINE1, KCNMA1, EXT1, ANKRD17, USP34, CSNK1A1, TRIO, MYOF, UACA, DCBLD2, ZSWIM6, HNRNPC,
HSP90AA1, ACTN4, SPTBN1, CDC73, FLNB, AGAP1, AKAP13, TAF1, KDM4C, ATXN1, EFNA5, FMNL2, ANKRD12, RBM39, ADNP, SBF2, SMURF2, IGF2BP3, ARHGAP29, UGCG, HSPA5, ITGA3, P4HA1, NEDD4L, SSBP2,
ARID1B, FN1, EPB41L2, SAMD4A, MYO10, HSP90B1, LRP12, SEC24D, IWS1, GIGYF2, MED13, SIPA1L3, FXR1, ABL2, COL6A3, WNK1, NAV2, CLINT1, PIP5K1A, FMN1, HELZ, DST, TP53BP2, RBM33, IGF2BP2,
FLNA, BRIP1, PLEKHB2, CAMK2D, NAP1L1, HDLBP, TJP1, ELL2, ARHGAP35, PARP4, NUP98, GPCPD1, EIF2AK2, FRYL, TES, ELOF1, GNAS, DYRK1A, BBX, ZMIZ1, FBXW7, SND1, TBL1XR1, RRBP1, ACAP2

Decreased expression (100):
- ERO1A (endoplasmic reticulum oxidoreductase 1 alpha)
- GAPDH (glyceraldehyde-3-phosphate dehydrogenase)
- IFIH1 (interferon induced with helicase C domain 1)
- LMO7 (LIM domain 7)
- TMSB10 (thymosin beta 10)
- SYNE2 (spectrin repeat containing nuclear envelope protein 2)
- TPT1 (tumor protein, translationally-controlled 1)
- BACE2 (beta-secretase 2)
- CEMIP (cell migration inducing hyaluronidase 1)
- KATNBL1 (katanin regulatory subunit B1 like 1)
- KRT17 (keratin 17)
- AKAP12 (A-kinase anchoring protein 12)
- FTL (ferritin light chain)
- MAP4K4 (mitogen-activated protein kinase kinase kinase kinase 4)
- ITGA2 (integrin subunit alpha 2)
- POTEF (POTE ankyrin domain family member F)
- SPAG9 (sperm associated antigen 9)
- LGALS3 (galectin 3)
- RPL19 (ribosomal protein L19)
- PERP (p53 apoptosis effector related to PMP22)
- BZW1 (basic leucine zipper and W2 domains 1)
- ERC2 (ELKS/RAB6-interacting/CAST family member 2)
- STC1 (stanniocalcin 1)
- ATP2B4 (ATPase plasma membrane Ca2+ transporting 4)
- ENO1 (enolase 1)
- RNF149 (ring finger protein 149)
- S100A6 (S100 calcium binding protein A6)
- RTN4 (reticulon 4)
- PTMA (prothymosin alpha)
- NR3C1 (nuclear receptor subfamily 3 group C member 1)
- RAB11FIP1 (RAB11 family interacting protein 1)
- KANSL1 (KAT8 regulatory NSL complex subunit 1)
- OASL (2'-5'-oligoadenylate synthetase like)
- SYT1 (synaptotagmin 1)
- BTG1 (BTG anti-proliferation factor 1)
- RPL12 (ribosomal protein L12)
- TM4SF1 (transmembrane 4 L six family member 1)
- RPL35A (ribosomal protein L35a)
- ZC3HAV1 (zinc finger CCCH-type containing, antiviral 1)
- RIGI (RNA sensor RIG-I)
- SOX4 (SRY-box transcription factor 4)
- RPS19 (ribosomal protein S19)
- MUC16 (mucin 16, cell surface associated)
- FTH1 (ferritin heavy chain 1)
- STK17A (serine/threonine kinase 17a)
- JUP (junction plakoglobin)
- TRIP12 (thyroid hormone receptor interactor 12)
- FHIT (fragile histidine triad diadenosine triphosphatase)
- ZKSCAN1 (zinc finger with KRAB and SCAN domains 1)
- TMEM41B (transmembrane protein 41B)
- RPL15 (ribosomal protein L15)
- RSAD2 (radical S-adenosyl methionine domain containing 2)
- CEACAM5 (CEA cell adhesion molecule 5)
- PICALM (phosphatidylinositol binding clathrin assembly protein)
- NRG1 (neuregulin 1)
- MPRIP (myosin phosphatase Rho interacting protein)
- MAP4K3 (mitogen-activated protein kinase kinase kinase kinase 3)
- LITAF (lipopolysaccharide induced TNF factor)
- ACTG1 (actin gamma 1)
- RPL37 (ribosomal protein L37)
- FNDC3B (fibronectin type III domain containing 3B)
- IRF2BP2 (interferon regulatory factor 2 binding protein 2)
- EXOC4 (exocyst complex component 4)
- SLC2A13 (solute carrier family 2 member 13)
- H1-0 (H1.0 linker histone)
- RPLP0 (ribosomal protein lateral stalk subunit P0)
- MORC3 (MORC family CW-type zinc finger 3)
- WWC1 (WW and C2 domain containing 1)
- SEPTIN2 (septin 2)
- RPS6 (ribosomal protein S6)
- KLF6 (KLF transcription factor 6)
- IFIT2 (interferon induced protein with tetratricopeptide repeats 2)
- SERBP1 (SERPINE1 mRNA binding protein 1)
- RPL36 (ribosomal protein L36)
- ANKRD28 (ankyrin repeat domain 28)
- ETS2 (ETS proto-oncogene 2, transcription factor)
- BRD4 (bromodomain containing 4)
- WSB1 (WD repeat and SOCS box containing 1)
- KMT2E (lysine methyltransferase 2E (inactive))
- KIAA1217 (KIAA1217)
- TAF1D (TATA-box binding protein associated factor, RNA polymerase I subunit D)
- HECTD1 (HECT domain E3 ubiquitin protein ligase 1)
- TXNRD1 (thioredoxin reductase 1)
- RALGPS2 (Ral GEF with PH domain and SH3 binding motif 2)
- LPP (LIM domain containing preferred translocation partner in lipoma)
- MED13L (mediator complex subunit 13L)
- RALA (RAS like proto-oncogene A)
- DIAPH1 (diaphanous related formin 1)
- BHLHE40 (basic helix-loop-helix family member e40)
- HMGA1 (high mobility group AT-hook 1)
- ATP11B (ATPase phospholipid transporting 11B (putative))
- PITPNC1 (phosphatidylinositol transfer protein cytoplasmic 1)
- WAC (WW domain containing adaptor with coiled-coil)
- TMOD3 (tropomodulin 3)
- RPL26 (ribosomal protein L26)
- UBE2B (ubiquitin conjugating enzyme E2 B)
- SGIP1 (SH3GL interacting endocytic adaptor 1)
- LARP4B (La ribonucleoprotein 4B)
- IGFBP5 (insulin like growth factor binding protein 5)
- CD46 (CD46 molecule)

Gene set: Vinblastine (sulfate)_NCI-H2122
Vinblastine (sulfate) perturbation in NCI-H2122 cell line (Tahoe Therapeutics)
